CPC011 VCAP 24H-loratadine-10.0
Homo sapiens, Enrichr library LINCS L1000 Chem Pert

Set type: genes differentially expressed after treatment with a drug or compound
Resource: https://clue.io/

Up-regulated or higher (31):
- MTCL1 (microtubule crosslinking factor 1)
- APBB2 (amyloid beta precursor protein binding family B member 2)
- NAXD (NAD(P)HX dehydratase)
- CPN2 (carboxypeptidase N subunit 2)
- ENSA (endosulfine alpha)
- CEP68 (centrosomal protein 68)
- ARIH1 (ariadne RBR E3 ubiquitin protein ligase 1)
- GNB5 (G protein subunit beta 5)
- KLHL26 (kelch like family member 26)
- CLU (clusterin)
- FAM120A (family with sequence similarity 120 member A)
- HOOK2 (hook microtubule tethering protein 2)
- SPTAN1 (spectrin alpha, non-erythrocytic 1)
- CLDN15 (claudin 15)
- DSG2 (desmoglein 2)
- DENR (density regulated re-initiation and release factor)
- ACTL7A (actin like 7A)
- BCR (BCR activator of RhoGEF and GTPase)
- DMWD (DM1 locus, WD repeat containing)
- C1orf35 (chromosome 1 open reading frame 35)
- PROS1 (protein S)
- CRISP1 (cysteine rich secretory protein 1)
- CYP51A1 (cytochrome P450 family 51 subfamily A member 1)
- NRG1 (neuregulin 1)
- EPOR (erythropoietin receptor)
- FAT1 (FAT atypical cadherin 1)
- MIA2 (MIA SH3 domain ER export factor 2)
- CHCHD7 (coiled-coil-helix-coiled-coil-helix domain containing 7)
- CHRDL1 (chordin like 1)
- BMP10 (bone morphogenetic protein 10)
- ADH5 (alcohol dehydrogenase 5 (class III), chi polypeptide)

Down-regulated or lower (16):
AKAP13 AKR1B1 CASC3 CCND2 CSF2RA DLGAP2 KCNJ12 KLHL27 MAPRE3 MTERF3 RNH1 TBC1D1 UBR7 WASHC3 ZWILCH ZXDC
